CTCF (DataSet_03_057)
Homo sapiens, KnockTF

Method: differential expression after knockdown or knockout of a transcription factor or cofactor; direction is not given

Most changed genes, in the source's order (498):
KRT13, MMP13, KLK7, TMPRSS11E, KLK6, KLK5, EPHA3, MIR503, TNC, ADGRF1, AGR2, MMP9, COL8A1, SLC39A10, CYP1B1, CLU, TLL1, ELF3, FAP, KLK10, BLID, MIRLET7A2, LTBP2, NUAK1, ROS1,
SLC22A3, TNFAIP2, SCNN1G, BHLHE41, SRD5A3, CXCL17, PSCA, MFAP5, KRT14, AMTN, ANGPTL4, MACC1, MIR424, SCEL, SAMD9, SLC2A12, UPK2, AMIGO2, PTGES, RARRES1, LINC-PINT, SAMSN1, XDH, TUFT1, ATP10A,
IL1A, CASP14, FBXO32, SLC16A12, MIR100, S100P, AKR1C2, DRAM1, ITGA1, MIR29A, PDZK1, WNT7A, PDCD1LG2, NRCAM, AQP9, ADAMTS6, PDZK1P1, ALOX5AP, STEAP4, MFSD2A, MICAL2, AQP3, MIR181A2, IFIT1, SLC16A2,
VEGFC, GSDMC, MAP7D2, GPC4, MAP2, IDH1, NT5E, NPNT, GSR, HMMR, MBOAT1, SAMD9L, OR5P2, ITGB6, MIRLET7F1, SHC3, PIR, ABI3BP, UNC5C, MIR2355, IL7R, SEMA3A, TFCP2L1, PLCD3, CDK14,
PRKCD, CLDN17, MIR4273, APOBEC3B, EPB41L1, DHRS3, GPX2, CLMN, IFIT2, TMC7, LYPD6B, RBMS3, LARGE2, IGFBP6, UCP2, RUMY4, MUC16, PMEPA1, CA9, LIPG, KLK9, TPST1, ZBED2, FLRT2, HERPUD1,
IVNS1ABP, STARD4, EHD3, AOX1, PLA2G4A, ITGAV, MIR31, LIPH, ERP27, SLC44A1, LOX, ANKRD20A4P, CEP170P1, RNF217, TPM1, GAS6, FGF5, NTM, TM4SF1, OR5P3, SLC7A2, CUX2, EXT2, MUC20, MUC1,
HMGA2, FUCA1, ANXA6, CDKN3, PDPN, SKIL, LHFPL2, KCNJ15, MANBA, ERMP1, RDH10, PLCE1, GLUL, ARL14, TMEM106B, SAMD12, LRIG3, INA, DUSP6, GMPR, NDC80, AKR1C1, KRT15, PLEK2, SYTL2,
LXN, SEMA6A, DDX60, CYP1A1, XYLT1, RAB31, CLIP1, KITLG, IL1RN, RUNX2, FAM43A, BACH2, SCNN1B, RUMY2, ALDH1A3, SLC29A3, NEK7, DKK3, MAMDC2, OASL, CTSO, TMPRSS4, BICC1, GALNT12, NRG4,
ARHGAP42, DPP4, KCNMA1, DCBLD1, SEMA6D, LAMP3, LOC100132891, LANCL2, IL18, CDH2, TAGLN, SNORD116-29, ITGA2, IGFBP7, ANKRD20A2P, BTG2, CDH13, PTHLH, STX2, GALNT10, IL32, LOC100288814, GARS1, RAPGEFL1, GNA14,
CCNB1, PIK3C2B, ABCA12, SLC30A1, TMEM45A, ACTBL2, ALDH3B1, LAMC2, KIF20A, SNORD114-13, SERPINB13, SMAD7, OVCH2, SGPP1, NMU, ANKRD20A3P, TTC9, RUMY1, RBM43, UNC5B, SCARNA12, PPL, MIR711, DLGAP5, THBS1,
MGC16142, FOXA1, SERPINA3, GRB10, NIPAL4, FAM162A, GBP6, SLC38A4, LAPTM5, NCCRP1, MIR505, ARRDC3, ANKRD20A1, G0S2, NRP2, ARV1, APCDD1L, SERPINB7, FXYD3, COL4A2, PLEKHA7, SERPINE2, PGM3, BIRC3, TRIM6,
SPRED1, RDX, TNFSF10, IRX3, TNFRSF21, INHBA, SLC10A5, IL1RAP, RNASE7, APBB2, PCLO, KRT19, SAMTOR, CYP2J2, SERPINA1, ENTPD3, CHL1, DCXR, SERPINB10, NR2F2, NR4A2, EPHX1, PLEKHA5, MIR575, SYT16,
G6PD, LDLRAD1, S100A9, TAS2R50, GDF15, C6orf132, HOXD10, TLR2, TNFAIP3, MMAA, CFH, PLAU, SERPINE1, NLRP1, NEK2, EGLN3, ULBP1, SLC25A37, APOBEC3A, SLC44A4, NQO1, TSPAN2, EHF, TMT1A, DUSP14,
TLR3, VGLL1, PPP1R14C, ARL15, FILIP1L, CAPRIN2, PPIF, CRIM1, OSMR, MIR492, NETO1, KIF18A, CABYR, SPCS3, MIR891B, EPB41L4A, CYP4F29P, F3, SMC1B, CRABP2, DNAJB5, GATA6, MNS1, SEC24D, N4BP2,
NMRAL2P, DEPDC1, ZNF608, SERPINB3, CTSD, CEP170, CENPE, CALU, APOBEC3D, CDC20, FGFBP1, ZFP36L2, ADAMTSL4, ITGB5, LOC541471, TCEA3, RTKN2, HSPA5, XBP1, RBPMS, SLC16A7, CTSH, COL4A1, ADGRF4, TRIM38,
PTGR1, S100A14, SEL1L3, ZNF318, DZIP3, PBK, SNORD12C, CDIN1, PCBD1, ZDHHC17, PDLIM1, THBS2, NCK2, TMEM139, MIR626, ARFGEF3, VIM, ANXA9, RNPEP, PER3, MIRLET7E, NEXN, PITPNC1, GCNT4, TAS2R10,
IFT25, C1orf116, MAL2, KIF11, LRRC8C, PORCN, PRR11, NFE2L3, SNORD1B, FOS, CCNA2, PTPRE, KIAA1549, SMURF2, TKT, WWC2, MIR3115, VTRNA1-1, DHRS11, GALNT7, PSMD2, STK39, GSTA4, DNAJC3, ME1,
XPOT, MRFAP1L1, SOX15, CENPW, AKR1C3, SNORD41, LOC100129034, CENPF, ID2, KLRF1, SORL1, MYO5C, MAJIN, FER1L4, ID2B, FOLR1, MTHFD2, MIR4257, LCN2, MT1G, NSUN7, SELENBP1, SNORD116-8, IKZF2, ANOS1,
AIG1, HJURP, NNMT, SEMA5A, LMCD1, PITX1, CENPT, ADM, CYB5A, LINC01433, NUP210, GCLC, NCAPD2, EMP3, BMPR2, SNORD116-23, PLPP4, HERC3, FN1, A2ML1, OR2AT4, NCAPG, FRK, VSIR, GFPT1,
HERC5, RASSF5, C11orf71, HSPA4L, B4GALNT2, SNORD116-2, ID1, ALDH3A2, ETS1, ADORA2B, RBM47, MIR15B, CCNB1IP1, SNORD56B, SVIP, PAK6, PRR5L, EXOC6, CREG1, APOD, MIR548J, NMI, GRHL3
